Set: Nafamostat (mesylate)_SW1417
Species: Homo sapiens
Database: Harmonizome dataset Tahoe Therapeutics Tahoe 100M Perturbation Atlas
Description: Nafamostat (mesylate) perturbation in SW1417 cell line (Tahoe Therapeutics)
Set type: drug perturbation
Association: gene-drug perturbation associations by differential expression of gene following drug perturbation
Measurement: gene expression by RNA-seq

Increased expression (100):
- RBM39 (RNA binding motif protein 39)
- SEMA3B (semaphorin 3B)
- RPL4 (ribosomal protein L4)
- PPP1R15A (protein phosphatase 1 regulatory subunit 15A)
- EZR (ezrin)
- EIF1 (eukaryotic translation initiation factor 1)
- PRRC2C (proline rich coiled-coil 2C)
- OGA (O-GlcNAcase)
- RPS3 (ribosomal protein S3)
- SLC20A1 (solute carrier family 20 member 1)
- RPS2 (ribosomal protein S2)
- RPS12 (ribosomal protein S12)
- RPL18 (ribosomal protein L18)
- LOC102724023 (glutamine amidotransferase class 1 domain containing 3B)
- RBM25 (RNA binding motif protein 25)
- DSCAM (DS cell adhesion molecule)
- RPL37A (ribosomal protein L37a)
- CALM2 (calmodulin 2)
- ATF4 (activating transcription factor 4)
- CTNND1 (catenin delta 1)
- ARL6IP1 (ARL6 interacting reticulophagy regulator 1)
- RPL5 (ribosomal protein L5)
- MACC1 (MET transcriptional regulator MACC1)
- SRSF11 (serine and arginine rich splicing factor 11)
- ST14 (ST14 transmembrane serine protease matriptase)
- PTPN1 (protein tyrosine phosphatase non-receptor type 1)
- HNRNPDL (heterogeneous nuclear ribonucleoprotein D like)
- SRRM2 (serine/arginine repetitive matrix 2)
- DHFR (dihydrofolate reductase)
- JUP (junction plakoglobin)
- TMEM41B (transmembrane protein 41B)
- LUC7L3 (LUC7 like 3 pre-mRNA splicing factor)
- TAF1D (TATA-box binding protein associated factor, RNA polymerase I subunit D)
- HSP90AB1 (heat shock protein 90 alpha family class B member 1)
- RPL13A (ribosomal protein L13a)
- RPL26 (ribosomal protein L26)
- AKAP9 (A-kinase anchoring protein 9)
- WSB1 (WD repeat and SOCS box containing 1)
- RPL17-C18orf32 (RPL17-C18orf32 readthrough)
- EIF5B (eukaryotic translation initiation factor 5B)
- RPS18 (ribosomal protein S18)
- IWS1 (interacts with SUPT6H, CTD assembly factor 1)
- HMGB2 (high mobility group box 2)
- SET (SET nuclear proto-oncogene)
- RSRC2 (arginine and serine rich coiled-coil 2)
- EIF4H (eukaryotic translation initiation factor 4H)
- GIGYF2 (GRB10 interacting GYF protein 2)
- NQO1 (NAD(P)H quinone dehydrogenase 1)
- HMGN2 (high mobility group nucleosomal binding domain 2)
- THOC2 (THO complex subunit 2)
- PLAUR (plasminogen activator, urokinase receptor)
- RPS15A (ribosomal protein S15a)
- LAMB3 (laminin subunit beta 3)
- BCLAF1 (BCL2 associated transcription factor 1)
- CD74 (CD74 molecule)
- PABPN1 (poly(A) binding protein nuclear 1)
- TMA7 (translation machinery associated 7 homolog)
- EIF2S2 (eukaryotic translation initiation factor 2 subunit beta)
- SLK (STE20 like kinase)
- SENP5 (SUMO specific peptidase 5)
- PNN (pinin, desmosome associated protein)
- KMT2C (lysine methyltransferase 2C)
- ITSN2 (intersectin 2)
- STC2 (stanniocalcin 2)
- MUC13 (mucin 13, cell surface associated)
- PARP4 (poly(ADP-ribose) polymerase family member 4)
- VIM (vimentin)
- HGS (hepatocyte growth factor-regulated tyrosine kinase substrate)
- PRPF6 (pre-mRNA processing factor 6)
- YWHAG (tyrosine 3-monooxygenase/tryptophan 5-monooxygenase activation protein gamma)
- JUN (Jun proto-oncogene, AP-1 transcription factor subunit)
- DDX27 (DEAD-box helicase 27)
- PRELID2 (PRELI domain containing 2)
- BUD31 (BUD31 spliceosome associated protein)
- TIPARP (TCDD inducible poly(ADP-ribose) polymerase)
- ZFHX3 (zinc finger homeobox 3)
- ZRANB2 (zinc finger RANBP2-type containing 2)
- MKI67 (marker of proliferation Ki-67)
- PLEC (plectin)
- BHLHE40 (basic helix-loop-helix family member e40)
- NFKBIZ (NFKB inhibitor zeta)
- SRRM1 (serine and arginine repetitive matrix 1)
- EGR1 (early growth response 1)
- DST (dystonin)
- SMYD3 (SET and MYND domain containing 3)
- GARS1 (glycyl-tRNA synthetase 1)
- CEACAM1 (CEA cell adhesion molecule 1)
- SKP1 (S-phase kinase associated protein 1)
- UQCRB (ubiquinol-cytochrome c reductase binding protein)
- RPL9 (ribosomal protein L9)
- SUPT6H (SPT6 homolog, histone chaperone and transcription elongation factor)
- GADD45B (growth arrest and DNA damage inducible beta)
- BRD2 (bromodomain containing 2)
- RANBP1 (RAN binding protein 1)
- TMF1 (TATA element modulatory factor 1)
- KDM3B (lysine demethylase 3B)
- DNAJC5 (DnaJ heat shock protein family (Hsp40) member C5)
- BCL2L1 (BCL2 like 1)
- UBE2S (ubiquitin conjugating enzyme E2 S)
- SGTA (small glutamine rich tetratricopeptide repeat co-chaperone alpha)

Decreased expression (100):
GAPDH, PABPC1, PPDPF, NFAT5, KRT8, TMEM123, UBE2H, KRT18, ANXA2, HSPA5, LDHA, RHEB, AHNAK, UBC, NDRG1, STT3B, PDIA3, YWHAZ, RAB1A, SLC12A2, EPS8, PERP, MAML2, ZNRF3, FNDC3B,
PGK1, FAT1, EIF4G2, CANX, POTEF, SDK1, ATP1A4, ACTG1, S100A10, RPL8, PKM, RPLP0, RPS21, MGAT5, HMGA1, CTSD, CST3, FXR1, MED13L, SETD5, TMSB10, IFRD1, CEMIP, GNAS, LOC112694756,
RPL28, ARHGAP12, CYB5B, MKLN1, TEAD1, YAP1, TSC22D2, FTH1, MAP1LC3B, TPM4, SNX9, CNOT1, RPS11, EPCAM, MSI2, COPB2, MYO1E, FTL, UBR5, SERPINE2, PPARD, SMURF2, ACTN4, SLC2A3, RHOA,
SERINC5, SLTM, DEK, KMT2E, RPL15, EEPD1, P4HA1, KCMF1, RPS25, FBXO11, SRPK2, LGALS3, DSG2, IMMP2L, LRPPRC, RYBP, RPL19, RPS15, FAM3C, PPP1CB, IER3, TNFRSF21, RPL7A, SPTLC2, EEF1G
